Rrna Mettl5 Involved Programmes GSE144346 1
Mus musculus, Enrichr library RNAseq Automatic GEO Signatures Mouse

Study: GSE144346
Set type: genes differentially expressed between conditions of a GEO RNA-seq study

Up-regulated or higher (250):
Cast, Tinagl1, Dusp14, Flnc, Mme, Dstn, Vcl, Alyreffm14, Vgll3, Cldn4, Cavin1, Cxadr, Ccn1, Rnd3, Sema6a, Enc1, Kirrel1, Vwa5a, Mdm2, Clcn5, Tln1, Gbp2b, Id2, Fstl1, Ccnd1,
Map7d1, Fndc3b, Myadm, Nt5e, Tcte2, Pls3, Krt19, Ccng1, Cldn6, Perp, Samd4, Csf1, Ilk, Rdh10, Nuak1, Ptk7, Id3, Fhl1, Dbn1, Clu, Cdk6, Kif1a, Sfn, Aff1, Zscan4e,
Map4k5, Adgrl2, Mmp14, Lgals1, Pdgfc, Tmsb4x, Pfkfb3, Igfbp3, S100a11, Cald1, Grb10, Egfr, Thbs1, S100a10, Flna, Acta1, Sema3c, Npc2, Smim3, Hmga2, Dsp, Timp3, Ccn2, Anxa1, Ahnak,
Cnn3, Pmp22, Gli3, Tes, St14, Phlda1, Itga5, Gsn, Actg1, Cnn2, Bin1, Patj, Arpc5, Fzd10, Pdlim5, Itgav, Tnfrsf12a, Ppp4r4, Colec12, Ddr1, Itga3, Hspg2, Myl6, Tpm2, Prtg,
Klhl13, Nnat, Igfbp4, Kctd10, Sema3e, Bhlhe40, Fxyd6, Anxa3, Alyreffm13, Cxcl16, Serpine1, Igf2, Nes, Tuba1a, Gm8113, Gadd45g, Anxa2, Clic1, Hbegf, B3gnt5, Myl12a, Gja1, Flnb, Fat1, Setd7,
Pdlim7, Pea15a, Dock11, Tceal9, Lgals3, Tubb6, App, Plin2, Mtch1, Tnfrsf19, Dpysl3, Actn1, Reep5, Map3k20, Col11a1, Rcn2, Ubc, Tpm4, Msn, F11r, Anxa5, Slc25a24, Fn1, F3, Cnn1,
Fndc3c1, Peg3, Gpx1, Ssbp3, Phldb2, Jak2, Vcan, Tsc22d1, Wdr1, Agrn, Utrn, Csrp1, Arl4c, Gpc4, Rnf128, Lpp, Wls, Amotl1, Rap2b, Cyp1b1, Col1a1, Zeb2, Irs2, Cryab, Serpinh1,
Vim, Krt7, Gnas, Rbp1, Zscan4f, Fosl2, Rhoc, Tcaf1, Dusp5, Prom1, Itpkb, Itpripl2, Col7a1, Sh3pxd2a, Cdh2, Prss23, Mapkapk2, Cd24a, Krt8, Itm2a, Serpinb9b, Tpm1, Sh3glb1, Parva, Dsc2,
Krt18, Tmem72, Tspan2, Ca2, Impact, Rbms1, Tceal8, Col5a1, Sox11, Cited2, Rock2, Klf6, Tmcc3, Tagln, Pim2, Tgm1, Lamc2, T, Aif1l, Myof, Ptpn14, Gap43, Creb3, Gbp2, Bmp1,
Itgb1, Errfi1, Ets1, Unc5b, Nefl, Grsf1, Abracl, Zscan4d, Pdia3, Tmem123, Lrp2, Emp1, Axl, Abcb1b, Plk2, Cd63, Sparc, Fam107b, Zyx, Capn2, Amotl2, Acta2, Erap1, Gprc5a, Sfmbt2

Down-regulated or lower (250):
Nlrp4f, Psme3, Klf15, Pdk1, Txnip, Cisd3, N4bp1, Khdc3, Msi2, Coq9, Hus1, Nphs1, Septin1, Snx10, Gars1, Fancd2, Adipor2, A2m, Bag4, Chd9, H2bc18, Ak4, Tns3, Etv4, Upp1,
Etnk1, Bbs2, Aldoc, Adam23, Acp6, Zfp710, Cntrob, Map7d2, Lama1, Morc1, Xlr3b, Suz12, Egln3, Hdhd5, Heatr3, Tex14, Prmt7, Fignl1, Aard, Asf1b, Tuba3a, Pnma5, Mtmr7, Acap1, Aire,
Itpr1, Fgf4, Fgd5, Gid4, Tet2, Zfp652, Nefh, Myo18a, Rmnd5a, Ceacam1, Hk1, Vill, Dclk2, Rimklb, Sun1, Cbfa2t2, Uri1, Top2a, Clgn, Mettl5, Zcchc10, Zfp42, Gprasp2, Akap1, Coasy,
Eftud2, Inhbb, Hsf2bp, Tex2, Tfpi, Gcdh, Elavl3, H1f1, Slc25a13, Kank3, Aars1, Adgrl1, Fzd5, Npl, Coil, Stag3, Alms1, Dgke, Inpp5d, Aldh9a1, Hibadh, Ezh1, Ddx19b, Crabp1, Cdk5rap3,
Phb1, Wnk3, Mest, Cep68, Pecam1, Lsm8, Pdzd4, Usp11, Copg2, Isoc2a, Mdc1, Eps8, Rpn1, Mkrn2, Egfl7, Fxr2, Grtp1, Tet1, Atmin, Sfi1, Ccdc77, Hap1, Triml2, Ash2l, Kdm7a,
Hmmr, Zfp998, Dab2, Galk1, Kdelr3, Sntb2, Hk2, Triml1, Tm7sf3, Cobl, Mymx, H1f0, Tent4b, Rpa1, Dnmt3a, Fsaf1, Bnip3, C2cd5, Pipox, Xylt2, Commd1, Gabbr1, Pfkp, Smarcd2, Phc1,
Snd1, Ntpcr, Srpk2, Tango6, Cog4, Piwil2, Setd6, Gemin5, Esrrb, St8sia1, Meioc, Glg1, Usp28, Pgls, Spag5, Ndrg2, Chac1, Arhgap30, Dnajc6, Dmxl2, Prdm5, Dhodh, Klf4, Sugp2, Tle5,
Rad51d, Lifr, Nxf3, Slc7a5, Xlr3a, Cecr2, Stk10, Ranbp17, Elmod2, Snhg11, Mrps24, Pold2, Urb2, Aim2, Zfp57, Immt, Bms1, Cdyl2, Cpt1a, Myo1g, Pitpnc1, Nek1, Ncapd2, Caprin2, Dppa3,
Ldhb, Cnp, Tmem209, Suclg2, Dynll2, Mthfd2, Shmt2, Asns, Sall1, Mkrn1, Fbxo31, Rlbp1, Arrb2, Akr1b8, Fabp3, Fkbp8, Liph, Cubn, Arrdc4, Snrnp27, Mcm2, Ankrd26, Prpsap2, Socs3, Mlh3,
Hint1, Ube2o, Smtnl2, Csad, Etfrf1, Srp68, Pycr1, Gstp2, Mettl16, Coprs, Cotl1, Paip2b, Gpt2, Trim37, Pla2g10, H1f10, Arvcf, Spn, Rhot1, B4galnt3, Rinl, Ccdc117, Bltp2, Usp26, Dnmt3l
